Set: BRD-K74623475_-666_A375_6.0_h_10.0_um
Species: Homo sapiens
Database: Harmonizome dataset LINCS L1000 CMAP Signatures of Differentially Expressed Genes for Small Molecules
Set type: small molecule perturbation
Association: gene-small molecule associations by differential expression of gene following small molecule perturbation
Measurement: gene expression by L1000 assay

Increased expression (68):
- APOD (apolipoprotein D)
- ATF3 (activating transcription factor 3)
- INSIG1 (insulin induced gene 1)
- GAGE3
- PEG10 (paternally expressed 10)
- HMOX1 (heme oxygenase 1)
- SPINK1 (serine peptidase inhibitor Kazal type 1)
- TSC22D3 (TSC22 domain family member 3)
- STC2 (stanniocalcin 2)
- PLA2G2A (phospholipase A2 group IIA)
- ITM2A (integral membrane protein 2A)
- N4BP2L2 (NEDD4 binding protein 2 like 2)
- ACKR3 (atypical chemokine receptor 3)
- MMP12 (matrix metallopeptidase 12)
- WARS1 (tryptophanyl-tRNA synthetase 1)
- CAT (catalase)
- PSAT1 (phosphoserine aminotransferase 1)
- CBS (cystathionine beta-synthase)
- SLC7A11 (solute carrier family 7 member 11)
- CPE (carboxypeptidase E)
- DDIT4 (DNA damage inducible transcript 4)
- ANK2 (ankyrin 2)
- TUBA1A (tubulin alpha 1a)
- PDGFRL (platelet derived growth factor receptor like)
- EPRS1 (glutamyl-prolyl-tRNA synthetase 1)
- VAT1 (vesicle amine transport 1)
- GALNT12 (polypeptide N-acetylgalactosaminyltransferase 12)
- COBLL1 (cordon-bleu WH2 repeat protein like 1)
- 1060P11.3
- MARS1 (methionyl-tRNA synthetase 1)
- AARS1 (alanyl-tRNA synthetase 1)
- ASNS (asparagine synthetase (glutamine-hydrolyzing))
- IDH2 (isocitrate dehydrogenase (NADP(+)) 2)
- XPOT (exportin for tRNA)
- NFIL3 (nuclear factor, interleukin 3 regulated)
- CLU (clusterin)
- CAPG (capping actin protein, gelsolin like)
- DDAH1 (dimethylarginine dimethylaminohydrolase 1)
- CHI3L1 (chitinase 3 like 1)
- PLEKHB1 (pleckstrin homology domain containing B1)
- NUPR1 (nuclear protein 1, transcriptional regulator)
- COL9A3 (collagen type IX alpha 3 chain)
- DDIT3 (DNA damage inducible transcript 3)
- SCD (stearoyl-CoA desaturase)
- MAGEA3 (MAGE family member A3)
- H1-0 (H1.0 linker histone)
- SYNE2 (spectrin repeat containing nuclear envelope protein 2)
- ASS1 (argininosuccinate synthase 1)
- CARS1 (cysteinyl-tRNA synthetase 1)
- SLC2A10 (solute carrier family 2 member 10)
- ATF4 (activating transcription factor 4)
- TGFBR3 (transforming growth factor beta receptor 3)
- GNAS (GNAS complex locus)
- NEAT1 (nuclear paraspeckle assembly transcript 1)
- CDKN1B (cyclin dependent kinase inhibitor 1B)
- PIK3C2B (phosphatidylinositol-4-phosphate 3-kinase catalytic subunit type 2 beta)
- HERPUD1 (homocysteine inducible ER protein with ubiquitin like domain 1)
- SHMT2 (serine hydroxymethyltransferase 2)
- TRIM2 (tripartite motif containing 2)
- CHAC1 (ChaC glutathione specific gamma-glutamylcyclotransferase 1)
- COBL (cordon-bleu WH2 repeat protein)
- RRAGD (Ras related GTP binding D)
- PPOX (protoporphyrinogen oxidase)
- TMT1A (thiol methyltransferase 1A)
- CEBPG (CCAAT enhancer binding protein gamma)
- OGT (O-linked N-acetylglucosamine (GlcNAc) transferase)
- SLC7A1 (solute carrier family 7 member 1)
- HOXC10 (homeobox C10)

Decreased expression (38):
AKR1B10 AMIGO2 CA12 CCN2 CCND1 CKS2 CXCL14 CYTL1 DUSP6 ENC1 FOSL1 GJA1 GLIPR1 HMGA2 HSPA8 ID1 IGFBP3 LY86 LYPD1 MALL MARCKS MICAL2 MLLT11 MRPS2 MTERF3
PLAT PRSS23 PTDSS1 RGS4 S100A2 S100A7 SEMA3C SLC16A3 SRGN SYPL1 TFPI2 TLR4 TM4SF1
